Organism: Homo sapiens
Source: Harmonizome dataset CMAP Signatures of Differentially Expressed Genes for Small Molecules
Set type: small molecule perturbation
Association: gene-small molecule associations by differential expression of gene following small molecule perturbation
Measurement: gene expression by microarray

Increased expression (96):
- ADAM22 (ADAM metallopeptidase domain 22)
- ADGRE2 (adhesion G protein-coupled receptor E2)
- AFDN (afadin, adherens junction formation factor)
- AGER (advanced glycosylation end-product specific receptor)
- AKAP6 (A-kinase anchoring protein 6)
- AKR1D1 (aldo-keto reductase family 1 member D1)
- ALDH6A1 (aldehyde dehydrogenase 6 family member A1)
- ALOX5 (arachidonate 5-lipoxygenase)
- ANKRD2 (ankyrin repeat domain 2)
- APOBEC3G (apolipoprotein B mRNA editing enzyme catalytic subunit 3G)
- APOC4 (apolipoprotein C4)
- ATN1 (atrophin 1)
- ATXN8OS (ATXN8 opposite strand lncRNA)
- BLZF1 (basic leucine zipper nuclear factor 1)
- BORCS6 (BLOC-1 related complex subunit 6)
- BRME1 (break repair meiotic recombinase recruitment factor 1)
- C2CD2L (C2CD2 like)
- CA9 (carbonic anhydrase 9)
- CACNB1 (calcium voltage-gated channel auxiliary subunit beta 1)
- CADM3 (cell adhesion molecule 3)
- CAMK2B (calcium/calmodulin dependent protein kinase II beta)
- CCL2 (C-C motif chemokine ligand 2)
- CD22 (CD22 molecule)
- CD6 (CD6 molecule)
- CD79A (CD79a molecule)
- CEACAM5 (CEA cell adhesion molecule 5)
- CFAP43 (cilia and flagella associated protein 43)
- CHRNA6 (cholinergic receptor nicotinic alpha 6 subunit)
- CLCA2 (chloride channel accessory 2)
- COMMD4 (COMM domain containing 4)
- CSF1R (colony stimulating factor 1 receptor)
- CYP2J2 (cytochrome P450 family 2 subfamily J member 2)
- DNAJC28 (DnaJ heat shock protein family (Hsp40) member C28)
- DNASE2B (deoxyribonuclease 2 beta)
- DPF1 (double PHD fingers 1)
- DRC3 (dynein regulatory complex subunit 3)
- DUSP1 (dual specificity phosphatase 1)
- DUX4L8 (double homeobox 4 like 8 (pseudogene))
- EBF2 (EBF transcription factor 2)
- ESR1 (estrogen receptor 1)
- F12 (coagulation factor XII)
- G3BP1 (G3BP stress granule assembly factor 1)
- GJA8 (gap junction protein alpha 8)
- GK2 (glycerol kinase 2)
- GPR17 (G protein-coupled receptor 17)
- GRIK1 (glutamate ionotropic receptor kainate type subunit 1)
- HAS1 (hyaluronan synthase 1)
- HGD (homogentisate 1,2-dioxygenase)
- HOXC11 (homeobox C11)
- HOXD10 (homeobox D10)
- HTR1B (5-hydroxytryptamine receptor 1B)
- HTR4 (5-hydroxytryptamine receptor 4)
- IFNA14 (interferon alpha 14)
- IGSF6 (immunoglobulin superfamily member 6)
- IHH (Indian hedgehog signaling molecule)
- KCNAB1 (potassium voltage-gated channel subfamily A regulatory beta subunit 1)
- KCND3 (potassium voltage-gated channel subfamily D member 3)
- KCNJ5 (potassium inwardly rectifying channel subfamily J member 5)
- KCNK12 (potassium two pore domain channel subfamily K member 12)
- KEL (Kell metallo-endopeptidase (Kell blood group))
- KERA (keratocan)
- KIF1C (kinesin family member 1C)
- KNG1 (kininogen 1)
- LCAT (lecithin-cholesterol acyltransferase)
- LOC79999
- MAB21L1 (mab-21 like 1)
- MAN2A2 (mannosidase alpha class 2A member 2)
- MTHFR (methylenetetrahydrofolate reductase)
- MYF5 (myogenic factor 5)
- N4BP2L1 (NEDD4 binding protein 2 like 1)
- NOP14-AS1 (NOP14 antisense RNA 1)
- OAZ3 (ornithine decarboxylase antizyme 3)
- ONECUT2 (one cut homeobox 2)
- PCDHA9 (protocadherin alpha 9)
- PDE12 (phosphodiesterase 12)
- PDE4B (phosphodiesterase 4B)
- PER1 (period circadian regulator 1)
- PHF8 (PHD finger protein 8)
- PMFBP1 (polyamine modulated factor 1 binding protein 1)
- PPP1R2C (PPP1R2 family member C)
- PRAF2 (PRA1 domain family member 2)
- PRB3 (proline rich protein BstNI subfamily 3)
- PTGDS (prostaglandin D2 synthase)
- PTGER3 (prostaglandin E receptor 3)
- RAPGEFL1 (Rap guanine nucleotide exchange factor like 1)
- RIN3 (Ras and Rab interactor 3)
- SARM1 (sterile alpha and TIR motif containing 1)
- SCNN1A (sodium channel epithelial 1 subunit alpha)
- SIGLEC6 (sialic acid binding Ig like lectin 6)
- SLC12A4 (solute carrier family 12 member 4)
- SYT5 (synaptotagmin 5)
- TLR2 (toll like receptor 2)
- TPPP (tubulin polymerization promoting protein)
- TRIM10 (tripartite motif containing 10)
- TRIM3 (tripartite motif containing 3)
- ZMIZ2 (zinc finger MIZ-type containing 2)

Decreased expression (98):
- ADAMTS1 (ADAM metallopeptidase with thrombospondin type 1 motif 1)
- AMT (aminomethyltransferase)
- ANP32A-IT1 (ANP32A intronic transcript 1)
- ARL14 (ARF like GTPase 14)
- ARSB (arylsulfatase B)
- ASTN1 (astrotactin 1)
- ATAT1 (alpha tubulin acetyltransferase 1)
- BGLAP (bone gamma-carboxyglutamate protein)
- BMP10 (bone morphogenetic protein 10)
- C3AR1 (complement C3a receptor 1)
- CD82 (CD82 molecule)
- CEMIP2 (cell migration inducing hyaluronidase 2)
- CGA (glycoprotein hormones, alpha polypeptide)
- CLIC3 (CLIC family member 3)
- CLN6 (CLN6 transmembrane ER protein)
- CNN1 (calponin 1)
- CNNM4 (cyclin and CBS domain divalent metal cation transport mediator 4)
- CNTFR (ciliary neurotrophic factor receptor)
- CPEB1 (cytoplasmic polyadenylation element binding protein 1)
- CTC1 (CST telomere replication complex component 1)
- CWF19L1 (CWF19 like cell cycle control factor 1)
- DNMBP (dynamin binding protein)
- DRC4 (dynein regulatory complex subunit 4)
- DUSP8 (dual specificity phosphatase 8)
- EFNA3 (ephrin A3)
- ETNK2 (ethanolamine kinase 2)
- FOXA1 (forkhead box A1)
- GALNS (galactosamine (N-acetyl)-6-sulfatase)
- GFPT2 (glutamine--fructose-6-phosphate transaminase 2)
- GNA14 (G protein subunit alpha 14)
- GNL1 (G protein nucleolar 1)
- GPC3 (glypican 3)
- GTF3C5 (general transcription factor IIIC subunit 5)
- HOOK1 (hook microtubule tethering protein 1)
- HOXA4 (homeobox A4)
- IBA57 (iron-sulfur cluster assembly factor IBA57)
- IL17RB (interleukin 17 receptor B)
- JAM3 (junctional adhesion molecule 3)
- KANSL1L (KAT8 regulatory NSL complex subunit 1 like)
- LMO7 (LIM domain 7)
- LYPD1 (LY6/PLAUR domain containing 1)
- LYPD3 (LY6/PLAUR domain containing 3)
- MCOLN1 (mucolipin TRP cation channel 1)
- MGP (matrix Gla protein)
- MICAL3 (microtubule associated monooxygenase, calponin and LIM domain containing 3)
- MON1B (MON1 vesicular trafficking associated B)
- MPP3 (MAGUK p55 scaffold protein 3)
- NECAB3 (N-terminal EF-hand calcium binding protein 3)
- NECTIN2 (nectin cell adhesion molecule 2)
- NFKBIL1 (NFKB inhibitor like 1)
- NKX3-2 (NK3 homeobox 2)
- NR3C2 (nuclear receptor subfamily 3 group C member 2)
- NTSR1 (neurotensin receptor 1)
- OPA3 (outer mitochondrial membrane lipid metabolism regulator OPA3)
- PADI1 (peptidyl arginine deiminase 1)
- PALMD (palmdelphin)
- PAX9 (paired box 9)
- PCDH12 (protocadherin 12)
- PCDHA5 (protocadherin alpha 5)
- PIGZ (phosphatidylinositol glycan anchor biosynthesis class Z (Gwada blood group))
- PLAC8 (placenta associated 8)
- PLCD1 (phospholipase C delta 1)
- PLEKHF1 (pleckstrin homology and FYVE domain containing 1)
- PLEKHG6 (pleckstrin homology and RhoGEF domain containing G6)
- PLPPR4 (phospholipid phosphatase related 4)
- PPP2R1A (protein phosphatase 2 scaffold subunit Aalpha)
- PRSS22 (serine protease 22)
- PTGFR (prostaglandin F receptor)
- PXMP4 (peroxisomal membrane protein 4)
- QPCTL (glutaminyl-peptide cyclotransferase like)
- RCBTB2 (RCC1 and BTB domain containing protein 2)
- RHPN1-AS1 (RHPN1 antisense RNA 1)
- RNF19A (ring finger protein 19A, RBR E3 ubiquitin protein ligase)
- SCN8A (sodium voltage-gated channel alpha subunit 8)
- SERPINH1 (serpin family H member 1)
- SLC1A3 (solute carrier family 1 member 3)
- SMARCD3 (SWI/SNF related BAF chromatin remodeling complex subunit D3)
- SSTR4 (somatostatin receptor 4)
- ST3GAL5 (ST3 beta-galactoside alpha-2,3-sialyltransferase 5)
- ST6GALNAC2 (ST6 N-acetylgalactosaminide alpha-2,6-sialyltransferase 2)
- STARD5 (StAR related lipid transfer domain containing 5)
- STEAP4 (STEAP4 metalloreductase)
- TAB1 (TGF-beta activated kinase 1 (MAP3K7) binding protein 1)
- TBC1D8B (TBC1 domain family member 8B)
- TM7SF2 (transmembrane 7 superfamily member 2)
- TNFSF15 (TNF superfamily member 15)
- TSC22D4 (TSC22 domain family member 4)
- TSPAN1 (tetraspanin 1)
- WBP2 (WW domain binding protein 2)
- ZBTB44 (zinc finger and BTB domain containing 44)
- ZNF268 (zinc finger protein 268)
- ZNF408 (zinc finger protein 408)
- ZNF446 (zinc finger protein 446)
- ZNF611 (zinc finger protein 611)
- ZNF747 (zinc finger protein 747)
- ZNF749 (zinc finger protein 749)
- ZNF778 (zinc finger protein 778)
- ZW10 (zw10 kinetochore protein)

Gene set: amylocaine-4089
